Gene list: CPC017 NPC 24H-ly-165,163-10.0
Species: Homo sapiens
Database: Enrichr library LINCS L1000 Chem Pert
Set type: genes differentially expressed after treatment with a drug or compound
Resource: https://clue.io/

Up-regulated or higher (28):
- HAUS5 (HAUS augmin like complex subunit 5)
- ZNF329 (zinc finger protein 329)
- SPP1 (secreted phosphoprotein 1)
- NFIB (nuclear factor I B)
- STUM (stum, mechanosensory transduction mediator homolog)
- ENDOU (endonuclease, poly(U) specific)
- MVB12B (multivesicular body subunit 12B)
- NEU2 (neuraminidase 2)
- KCNMA1 (potassium calcium-activated channel subfamily M alpha 1)
- CIZ1 (CDKN1A interacting zinc finger protein 1)
- GRWD1 (glutamate rich WD repeat containing 1)
- CLTA (clathrin light chain A)
- HERC6 (HECT and RLD domain containing E3 ubiquitin protein ligase family member 6)
- PPFIBP2 (PPFIB scaffold protein 2)
- PPIA (peptidylprolyl isomerase A)
- C5 (complement C5)
- PTMA (prothymosin alpha)
- ADH5 (alcohol dehydrogenase 5 (class III), chi polypeptide)
- CRISP3 (cysteine rich secretory protein 3)
- RRP8 (ribosomal RNA processing 8)
- PLCE1 (phospholipase C epsilon 1)
- KDM4A (lysine demethylase 4A)
- GOLGA1 (golgin A1)
- EPS8L1 (EPS8 signaling adaptor L1)
- CYP2E1 (cytochrome P450 family 2 subfamily E member 1)
- CYP1A2 (cytochrome P450 family 1 subfamily A member 2)
- RPAIN (RPA interacting protein)
- ATP5PF (ATP synthase peripheral stalk subunit F6)

Down-regulated or lower (53):
- BMAL1 (basic helix-loop-helix ARNT like 1)
- CCDC40 (coiled-coil domain 40 molecular ruler complex subunit)
- GGCX (gamma-glutamyl carboxylase)
- ATP2A3 (ATPase sarcoplasmic/endoplasmic reticulum Ca2+ transporting 3)
- GABRA6 (gamma-aminobutyric acid type A receptor subunit alpha6)
- MTNAP1 (mitochondrial nucleoid associated protein 1)
- DDX19A (DEAD-box helicase 19A)
- MTCL1 (microtubule crosslinking factor 1)
- PIGH (phosphatidylinositol glycan anchor biosynthesis class H)
- PMPCA (peptidase, mitochondrial processing subunit alpha)
- CNOT3 (CCR4-NOT transcription complex subunit 3)
- ADSS2 (adenylosuccinate synthase 2)
- CTNNA1 (catenin alpha 1)
- CALM1 (calmodulin 1)
- EPHB3 (EPH receptor B3)
- CDKN2D (cyclin dependent kinase inhibitor 2D)
- AGXT (alanine--glyoxylate aminotransferase)
- BCLAF1 (BCL2 associated transcription factor 1)
- ATP6V0A2 (ATPase H+ transporting V0 subunit a2)
- ITGB3 (integrin subunit beta 3)
- HCG4B (HLA complex group 4B)
- CREBBP (CREB binding lysine acetyltransferase)
- CNOT8 (CCR4-NOT transcription complex subunit 8)
- ST3GAL6 (ST3 beta-galactoside alpha-2,3-sialyltransferase 6)
- DHRS2 (dehydrogenase/reductase 2)
- LSR (lipolysis stimulated lipoprotein receptor)
- NPBWR2 (neuropeptides B and W receptor 2)
- PMP22 (peripheral myelin protein 22)
- SENP6 (SUMO specific peptidase 6)
- AKT1 (AKT serine/threonine kinase 1)
- DIAPH1 (diaphanous related formin 1)
- KHDC4 (KH domain containing 4, pre-mRNA splicing factor)
- NR2F6 (nuclear receptor subfamily 2 group F member 6)
- RARB (retinoic acid receptor beta)
- HDC (histidine decarboxylase)
- RSRP1 (arginine and serine rich protein 1)
- FAM162A (family with sequence similarity 162 member A)
- TSEN2 (tRNA splicing endonuclease subunit 2)
- CD7 (CD7 molecule)
- PNLIPRP2 (pancreatic lipase related protein 2 (gene/pseudogene))
- SGCB (sarcoglycan beta)
- FANCI (FA complementation group I)
- EPS8 (EGFR pathway substrate 8, signaling adaptor)
- CRHR1 (corticotropin releasing hormone receptor 1)
- EXTL1 (exostosin like glycosyltransferase 1)
- HNRNPH2 (heterogeneous nuclear ribonucleoprotein H2)
- CASP3 (caspase 3)
- ADAMTS7 (ADAM metallopeptidase with thrombospondin type 1 motif 7)
- AKR1C1 (aldo-keto reductase family 1 member C1)
- IPO9 (importin 9)
- CALCOCO1 (calcium binding and coiled-coil domain 1)
- SOX11 (SRY-box transcription factor 11)
- HADHB (hydroxyacyl-CoA dehydrogenase trifunctional multienzyme complex subunit beta)
